# A549 TACEDINALINE 100NM 24H

Organism: Homo sapiens
Source: Enrichr library Sciplex Drug Perturbation Signatures 2025
Set type: genes differentially expressed after treatment with a drug or compound
Resource: https://jaspar.elixir.no/

Up-regulated or higher (499):
ABCC1, ABCD3, ABI2, ABR, ACACA, ACAD10, ACTN4, ADAM10, ADGRG6, ADIPOR2, ADNP, AFF4, AGPAT3, AGR2, AIDA, AKAP12, AKR1B10, AKR1C1, AKR1C2, AKR1C3, ALDH1A1, ALDH3A1, ALS2, AMIGO2, ANAPC5,
ANK2, ANLN, ANO5, AP2A2, AP3B1, APIP, APLP2, APPL2, APRT, ARHGAP11B, ARHGAP12, ARHGAP32, ARL6IP5, ARSJ, ASXL1, ASXL2, ATAD5, ATL3, ATP2B1, ATP5F1B, ATP5MC2, ATRX, AURKAIP1, BASP1, BCAS4,
BCL11B, BICRAL, BLVRB, BMP6, BORCS5, BRAF, BRD3, BRIP1, BTRC, BUB1, CALM2, CALR, CAMK2D, CAND1, CANX, CAPN2, CAPRIN1, CARM1, CARS1, CASP8, CBL, CCDC14, CCDC66, CCND3, CCT3,
CCT7, CD151, CDC25B, CDC42BPB, CDC42EP4, CDC73, CDKAL1, CEACAM6, CEMIP, CEMIP2, CENPE, CENPF, CENPI, CEP85, CHEK2, CIP2A, CLASP2, CLIP1, CLPTM1, CLU, CMSS1, CMTM4, COL26A1, COL5A2, CSNK1A1,
CSNK2A2, CSTF3, CUEDC1, CYBA, DAG1, DCBLD2, DCP1A, DDAH1, DDX11, DENND4A, DENND5B, DENR, DHCR7, DIAPH1, DIAPH3, DKK1, DNAJB12, DNAJC5, DNMT1, DSPP, DYNC1LI1, DYNC1LI2, E2F3, EBF1, EEF1A1,
EEFSEC, EHBP1, EIF4B, EML4, EMP2, EPHB2, EPHX1, ERGIC3, ESF1, EXOC6, EXTL3, FADS2, FAF1, FAF2, FAM13A, FANCC, FAT1, FBXO21, FEZ2, FGA, FGD4, FKBP5, FNBP1L, FOXN2, FTH1,
FTL, FUBP3, FUT8, G6PC3, GAPDH, GAPVD1, GCLM, GCN1, GDNF, GGA2, GLIS3, GNL2, GNPDA1, GON4L, GPC1, GPRC5A, GPRIN3, GPX2, GRAMD1B, GRB2, GRID1, GRWD1, GSTO1, GSTP1, GTF3C4,
HACD1, HAUS1, HERC2, HMGXB4, HNRNPA1, HNRNPR, HNRNPU, HOMER2, HSP90AA1, HSP90AB1, HSP90B1, HSPA5, HSPA8, IARS1, ID3, IFT81, IGF1R, IGF2BP1, IKBKB, IMMP2L, INSR, INTS10, INVS, IPO5, IPO9,
IQGAP1, IWS1, JAK1, JARID2, JPT1, JUP, KCTD1, KDELR1, KIAA0319, KIAA2013, KIF23, KMT2E, KNTC1, KPNA3, KRT18, KRT19, KRT7, KRT8, KRT81, L2HGDH, LARS1, LCLAT1, LDHB, LHFPL2, LIMK2,
LPIN1, LPP, LRIG3, LRRC47, MACROD1, MACROH2A1, MALT1, MAML3, MAP2K1, MAP3K8, MAP4K3, MAP7, MARCHF6, MAST2, MBNL1, MCM10, MCM7, MECP2, MED13L, MESD, METTL15, MGST1, MICU1, MLLT10, MLLT3,
MOB1B, MORC4, MRPL24, MRPL4, MTFMT, MTFR1, MTOR, MTUS1, MYBL2, MYL6, MYO19, MYO1B, MYO1E, MYPOP, NAA50, NAP1L4, NAT8, NCAPD2, NCOA3, NDE1, NDUFS1, NDUFS8, NEMF, NF2, NHP2,
NIBAN2, NKRF, NME1, NOP58, NPDC1, NQO1, NR2C1, NRCAM, NT5C3A, NT5DC1, NUP107, NUP205, NUP58, NUSAP1, OXA1L, PAWR, PCLAF, PCM1, PCYOX1, PDCD11, PDE4B, PDS5A, PERP, PFN1, PGAP2,
PHACTR4, PHF14, PHF21A, PHGDH, PHIP, PHTF2, PLCD3, PLCH1, PLEC, POLA2, POLD2, POLE, POLR2L, PON3, POTEF, PPIB, PPM1G, PPP5C, PRELID2, PRIM2, PRKCA, PRKCI, PRKDC, PROC, PRPF38B,
PRPF6, PRRC2C, PTEN, PTGES3, PTGS2, PTP4A1, PTP4A2, PTPRF, PUS7L, R3HDM2, RAB21, RABL6, RAD18, RAI14, RARS2, RBFOX2, RBFOX3, RBMS1, RHOA, RHOBTB1, RILPL1, RNF220, RPGR, RPL13A, RPL15,
RPL18, RPL18A, RPL23A, RPL27, RPL32, RPL37A, RPL4, RPL5, RPLP1, RPS15, RPS2, RPS21, RPS3, RRBP1, RREB1, RRN3, RRP36, RTN4, RTTN, RUSC2, RUVBL2, S100A10, S100A4, SAPCD2, SBNO1,
SCARA3, SEL1L, SELENON, SEMA3A, SERBP1, SERF2, SERGEF, SETD7, SFSWAP, SFTPA2, SGK1, SLC12A2, SLC15A4, SLC16A5, SLC1A5, SLC23A1, SLC35F6, SLC38A1, SLC41A2, SLC5A6, SLC6A4, SLC6A6, SLC7A11, SLC7A7, SLCO3A1,
SLX4, SLX4IP, SMARCC2, SMC4, SPATS2, SPIDR, SPOP, SRBD1, SRGAP2C, SRSF1, SSBP1, SSBP2, SSR2, SSR3, STEAP3, STIM1, STRBP, STT3A, STXBP4, SUGP2, SUPT16H, SUPT3H, SYNE2, TAF1D, TAF2,
TAOK1, TAPBP, TAX1BP1, TBL1XR1, TBX18, TDG, TENT2, TFDP2, THEM4, TIAM2, TIMCC, TIMELESS, TIMM17A, TKT, TLK1, TM4SF1, TMBIM6, TMEM106B, TNPO3, TOP1, TOX3, TPR, TRIO, TRMT112, TRMU,
TTBK2, TTC3, TTI1, TTLL4, TUG1, UBA2, UBB, UBE4A, UBXN4, UHRF2, UNK, UPF3B, USP12, USP14, USP3, USP47, USP9X, VAV3, VDAC2, VHL, VMP1, VPS13B, VPS72, VRK1, VTI1A,
WAPL, WDR54, WDR59, WNK1, WWTR1, XPO1, XPO6, XRCC4, XRCC6, XRRA1, YEATS2, YIF1B, YLPM1, YWHAE, ZBTB11, ZCCHC7, ZFAND5, ZFX, ZNF106, ZNF276, ZNF367, ZNF562, ZNF592, ZNHIT1

Down-regulated or lower (500):
ABCC2, ABCC3, ABCC4, ABHD2, ABTB3, ACBD6, ACTR2, ACTR3, AGAP1, AHCYL1, AHI1, AHNAK2, AK1, AKAP13, ALCAM, AMBRA1, ANKAR, ANKIB1, ANKRD11, ANKRD17, ANKRD44, ANXA1, ANXA11, ANXA2, ANXA4,
AOPEP, APP, ARFGEF2, ARHGAP26, ARHGAP35, ARHGEF11, ARHGEF28, ARID1B, ARID2, ARID4B, ARIH1, ARL15, ARL4C, ARMC9, ARSD, ASAP1, ASH1L, ATOSA, ATP1B1, ATRN, ATXN1, ATXN2, ATXN3, AUH, AUTS2,
AVL9, AXL, BABAM2, BAIAP2L1, BAZ1B, BAZ2B, BCL2L1, BCL9L, BFAR, BHLHE40, BICC1, BICDL1, BMPR1B, BOD1L1, BRD10, CACNA1D, CACNA2D1, CALCOCO2, CALD1, CAMK1D, CAMKMT, CAMSAP2, CASK, CBFA2T2, CCDC57,
CCDC91, CCND1, CDC37, CDC42BPA, CDC42SE2, CDK12, CDK19, CDR2, CELF1, CENPP, CEP350, CFDP1, CFLAR, CHMP1A, CHORDC1, CKAP4, CLASP1, CLDN2, CLIP2, CMIP, CNKSR3, CNOT4, CNTN1, CNTNAP3B, COG5,
COL4A5, COP1, CPEB4, CPT1A, CSGALNACT1, CTBP2, CTCF, CTNNA1, CTNND1, CTSA, CTSD, CUX1, CYCS, CYRIB, DDX5, DIS3L2, DLG5, DNAAF9, DNAJB6, DNM2, DOCK4, DOCK5, DTNB, EGFR, EIF2A,
EIF2S2, EIF3A, EIF3F, ELF2, ENAH, ENO1, EPAS1, EPB41L1, EPRS1, EPS8, ERBIN, ERCC6L2, ERGIC1, ERICH1, ERRFI1, EVA1C, EVI5, EXOC6B, EZR, FAM107B, FAM13B, FAM177A1, FAM222B, FARP2, FBXL17,
FBXL20, FBXO42, FBXW4, FBXW8, FCGBP, FER, FHIT, FMNL2, FN1, FNBP4, FNDC3A, FNIP2, FOXK2, FTO, GAREM1, GBE1, GCC2, GCLC, GEN1, GFPT1, GMPS, GNAQ, GOLGA4, GPCPD1, GPR135,
GSE1, GULP1, HACD2, HDLBP, HECTD1, HECTD4, HERC1, HIF1A, HINT1, HIP1, HIPK2, HNRNPC, HP1BP3, HS6ST1, HSPA9, HSPB1, HSPD1, HUWE1, IBTK, IDH1, IDI1, IGF2BP2, IGFBP4, IGSF1, IGSF11,
ILRUN, IMMT, INPP4B, IPO7, IQCB1, IREB2, ITFG1, ITFG2, ITGA3, JMJD1C, KANSL1, KCMF1, KCNT2, KDM2A, KDM3B, KDM6A, KIAA0319L, KIF13A, KIF21A, KIF3A, KMT5B, KYNU, LAMB1, LARP1, LARP4B,
LDLRAD4, LITAF, LLGL2, LMBR1, LNX1, LOC112694756, LPGAT1, LRIF1, LRMDA, LRP10, LRP1B, LUC7L, MACROD2, MAN1A2, MAP1B, MAP2K4, MAP3K14, MAP3K2, MAP3K21, MBD5, MCU, MDM2, MED13, MED29, MEGF9,
METTL16, MGLL, MIDN, MIS18BP1, MLPH, MON2, MPP3, MTHFD1L, MTREX, MUC5AC, MUC5B, MYO10, MYO18A, MYO1D, MYO5C, MYO6, MYOF, MYSM1, N4BP2L2, NBAS, NBEA, NCEH1, NCKAP5, NCOA7, NCOR1,
NECTIN2, NEDD9, NFAT5, NFE2L2, NFIA, NOL10, NPAS2, NR2F2, NRG1, NRIP1, NRP1, NUDT19, NUMA1, NUMB, NUP160, NUP93, OLA1, OSBPL10, OSBPL9, P4HA1, PA2G4, PALLD, PAN3, PAPOLA, PAPPA,
PAQR5, PARD3, PATJ, PCDH9, PCDHB16, PCNX2, PCSK6, PDE10A, PDE3A, PDE4D, PDE8A, PDGFD, PDXK, PDZD8, PHC3, PHKB, PICALM, PLA2G4A, PLCB1, PLCB4, PLD5, PLEKHA7, PLEKHH2, PMEPA1, PNISR,
PPM1B, PPP1R12B, PPP2R2A, PPP6R2, PPP6R3, PREPL, PRKAR1B, PRKAR2A, PRKRIP1, PRPF8, PSD3, PSME4, PTBP2, PTBP3, PTGR1, PTPN4, PTPRA, PTPRG, PTPRK, PTPRM, PUM2, QRICH1, R3HDM1, RAB10, RABGAP1L,
RACK1, RALGAPA2, RALGAPB, RANBP17, RAPH1, RARRES1, RASAL2, RASSF9, RBBP8, RBM33, RBM47, RBM6, RHPN2, RNASE3, RNF115, RNF145, RNF19A, RNF24, RORA, RPL11, RPL23, RPL27A, RPLP0, RPS11, RPS12,
RPS16, RPS6, RSPO3, RSRC2, RTCB, S100PBP, SBF2, SDCCAG8, SDHC, SEC13, SEC23IP, SEPTIN6, SEPTIN9, SERINC5, SERPINE1, SESTD1, SETBP1, SETD2, SETD5, SEZ6L2, SHANK2, SHTN1, SINHCAF, SIPA1L3, SLC22A3,
SLC25A13, SLC25A16, SLC35F3, SLC39A11, SLC45A4, SLC7A5, SLF2, SMAD3, SMARCAD1, SMG6, SNRPA, SOS1, SPAG9, SPATA6L, SQSTM1, SREBF1, SRGAP1, SSH2, ST6GAL2, STAT3, STK24, STK39, SUCLG1, SYAP1, SYNJ2,
SYT1, SYT17, TAGLN2, TALDO1, TANC1, TANC2, TANK, TAOK3, TATDN1, TBC1D22A, TBC1D5, TCF25, TCF7L2, TFPI, TGFBI, TGOLN2, THSD4, THSD7A, TLN1, TM9SF3, TMEM117, TMEM165, TMEM87A, TNFRSF21, TNRC6B,
TNS3, TOP6BL, TP53, TRA2A, TRAF3, TRAPPC9, TRPC4AP, TRPM7, TSKU, TTC28, TTL, TUT4, UBAP2, UBE2H, UBE2O, UBE4B, UBL4A, UBR3, UBXN2A, UNC13B, USP32, USP34, USP36, USP53, UTY,
UVRAG, VAC14, VCAN, VCP, VPS13C, VPS35, VPS54, WAC, WASF2, WDR70, WSB1, WWOX, XIAP, YAP1, YIPF4, YY1, ZBED5, ZBTB20, ZBTB4, ZMPSTE24, ZMYND11, ZNF609, ZNF652, ZNF721, ZNRF3
